Gene set: Crizotinib (hydrochloride)_NCI-H1573
Species: Homo sapiens
Database: Harmonizome dataset Tahoe Therapeutics Tahoe 100M Perturbation Atlas
Description: Crizotinib (hydrochloride) perturbation in NCI-H1573 cell line (Tahoe Therapeutics)
Set type: drug perturbation
Association: gene-drug perturbation associations by differential expression of gene following drug perturbation
Measurement: gene expression by RNA-seq

Increased expression (100):
- MYH9 (myosin heavy chain 9)
- ARGLU1 (arginine and glutamate rich 1)
- RPS3 (ribosomal protein S3)
- PPP1R15A (protein phosphatase 1 regulatory subunit 15A)
- CANX (calnexin)
- PLEC (plectin)
- RPL7 (ribosomal protein L7)
- HNRNPU (heterogeneous nuclear ribonucleoprotein U)
- HNRNPA1 (heterogeneous nuclear ribonucleoprotein A1)
- LAMC2 (laminin subunit gamma 2)
- PABPC1 (poly(A) binding protein cytoplasmic 1)
- LAMB3 (laminin subunit beta 3)
- STAT1 (signal transducer and activator of transcription 1)
- ARRDC3 (arrestin domain containing 3)
- HYOU1 (hypoxia up-regulated 1)
- ELL2 (elongation factor for RNA polymerase II 2)
- MKI67 (marker of proliferation Ki-67)
- RPL4 (ribosomal protein L4)
- ERRFI1 (ERBB receptor feedback inhibitor 1)
- KRT18 (keratin 18)
- CES1 (carboxylesterase 1)
- EEF2 (eukaryotic translation elongation factor 2)
- RABGEF1 (RAB guanine nucleotide exchange factor 1)
- TES (testin LIM domain protein)
- ADAR (adenosine deaminase RNA specific)
- RPS4X (ribosomal protein S4 X-linked)
- NAMPT (nicotinamide phosphoribosyltransferase)
- EIF4B (eukaryotic translation initiation factor 4B)
- MCL1 (MCL1 apoptosis regulator, BCL2 family member)
- EEF1G (eukaryotic translation elongation factor 1 gamma)
- RNF213 (ring finger protein 213)
- NDE1 (nudE neurodevelopment protein 1)
- TBC1D22A (TBC1 domain family member 22A)
- BNIP3L (BCL2 interacting protein 3 like)
- ZC3H11A (zinc finger CCCH-type containing 11A)
- SOD2 (superoxide dismutase 2)
- PGK1 (phosphoglycerate kinase 1)
- PPP6R3 (protein phosphatase 6 regulatory subunit 3)
- ACIN1 (apoptotic chromatin condensation inducer 1)
- NPM1 (nucleophosmin 1)
- DDX3X (DEAD-box helicase 3 X-linked)
- RPL11 (ribosomal protein L11)
- RPL13A (ribosomal protein L13a)
- SRSF5 (serine and arginine rich splicing factor 5)
- MCTP1 (multiple C2 and transmembrane domain containing 1)
- TUFT1 (tuftelin 1)
- HSP90AB1 (heat shock protein 90 alpha family class B member 1)
- DSPP (dentin sialophosphoprotein)
- PDIA4 (protein disulfide isomerase family A member 4)
- TXNRD1 (thioredoxin reductase 1)
- HSPA8 (heat shock protein family A (Hsp70) member 8)
- CAMTA1 (calmodulin binding transcription activator 1)
- RSL1D1 (ribosomal L1 domain containing 1)
- KDM3A (lysine demethylase 3A)
- GNPDA1 (glucosamine-6-phosphate deaminase 1)
- SMG1 (SMG1 nonsense mediated mRNA decay associated PI3K related kinase)
- ARL6IP1 (ARL6 interacting reticulophagy regulator 1)
- FZR1 (fizzy and cell division cycle 20 related 1)
- DYNC1H1 (dynein cytoplasmic 1 heavy chain 1)
- ATF4 (activating transcription factor 4)
- UBC (ubiquitin C)
- SF3B2 (splicing factor 3b subunit 2)
- NSUN6 (NOP2/Sun RNA methyltransferase 6)
- DNAJC3 (DnaJ heat shock protein family (Hsp40) member C3)
- SLC9D1 (solute carrier family 9 member D1)
- TMF1 (TATA element modulatory factor 1)
- BZW1 (basic leucine zipper and W2 domains 1)
- CDPF1 (cysteine rich DPF motif domain containing 1)
- NFE2L1 (NFE2 like bZIP transcription factor 1)
- RAD21 (RAD21 cohesin complex component)
- BTAF1 (B-TFIID TATA-box binding protein associated factor 1)
- NR4A3 (nuclear receptor subfamily 4 group A member 3)
- HNRNPA2B1 (heterogeneous nuclear ribonucleoprotein A2/B1)
- DSCAM (DS cell adhesion molecule)
- SUPT6H (SPT6 homolog, histone chaperone and transcription elongation factor)
- UBR4 (ubiquitin protein ligase E3 component n-recognin 4)
- SPAG9 (sperm associated antigen 9)
- SLC6A6 (solute carrier family 6 member 6)
- SMG7 (SMG7 nonsense mediated mRNA decay factor)
- HNRNPH1 (heterogeneous nuclear ribonucleoprotein H1)
- B2M (beta-2-microglobulin)
- TPT1 (tumor protein, translationally-controlled 1)
- CALR (calreticulin)
- PTMA (prothymosin alpha)
- PNN (pinin, desmosome associated protein)
- NR4A2 (nuclear receptor subfamily 4 group A member 2)
- PPFIA1 (PPFI scaffold protein A1)
- SERINC1 (serine incorporator 1)
- ACSL3 (acyl-CoA synthetase long chain family member 3)
- HNRNPR (heterogeneous nuclear ribonucleoprotein R)
- IST1 (IST1 factor associated with ESCRT-III)
- TAF1D (TATA-box binding protein associated factor, RNA polymerase I subunit D)
- HDLBP (high density lipoprotein binding protein)
- GSK3B (glycogen synthase kinase 3 beta)
- DCUN1D3 (defective in cullin neddylation 1 domain containing 3)
- ARL5B (ARF like GTPase 5B)
- F11R (F11 receptor)
- SPTBN1 (spectrin beta, non-erythrocytic 1)
- VCL (vinculin)
- PJA2 (praja ring finger ubiquitin ligase 2)

Decreased expression (100):
GAPDH, ERO1A, NDRG1, EGFR, EGR1, PHLDA1, ACTG1, TMSB10, SEC61G, S100A10, HSP90B1, CD55, LMO7, THSD4, PITPNC1, PDIA3, PTPRM, CEACAM5, CEACAM6, KMT2E, RICTOR, SEMA3C, POTEF, LOC112694756, ANKRD12,
GPRC5A, FAM13A, P4HA1, CAV1, WASF2, RPL35A, ITGB1, PARD3, CXCL8, CAV2, GRB10, PDE8A, TANC2, FTH1, DOCK5, BPTF, ZMYND8, MARK3, P4HB, RPLP1, SCEL, PDE4D, ARIH1, STC1, IGFBP3,
DDX17, OSMR, LRBA, ZNF638, PTPN12, PHLDB2, SAMD4A, RBPJ, FNDC3B, BTG1, CST3, HMGA1, TJP1, CDCP1, MAML3, ROCK1, AKAP13, GBE1, SRGAP1, MORF4L2, UBA6, FOXP1, PFN1, NFKB1, PKM,
WSB1, IER3, HERC4, MRPS6, ANKRD37, CDK2AP2, RAP1B, IMMP2L, KCNMA1, EFNA5, MED13L, JMJD1C, RASA2, FBXO11, PACS1, AKAP9, PTK2, SLC38A2, S100A9, PTGS2, MON2, RAPGEF2, UPP1, RIN2, BRWD1
